# LJP006 HT29 24H-GSK-1059615-3.33

Organism: Homo sapiens
Source: Enrichr library LINCS L1000 Chem Pert
Set type: genes differentially expressed after treatment with a drug or compound
Resource: https://clue.io/

Up-regulated or higher (55):
ACKR3, ASPN, BASP1, BEX3, C14orf132, C1orf115, CD44, CDH3, CDKN2C, CTSK, CXCL14, DAPK1, DCLK1, DEPP1, FABP4, FABP5, FAM110B, FSTL1, GNAS, GPNMB, HLA-E, HOOK2, HSPA2, IFI27, IFI6,
IGFBP4, IGKC, IL17RB, IRF9, LAPTM4B, LRRC8D, LXN, MAST2, MFAP2, MFAP5, MLF1, MXRA5, MYO1D, MYO6, NRIP1, PIM1, PLAAT3, PLCB4, RAB4A, RBP1, RBP4, RHOBTB1, SELENOP, SFRP4, SIDT2,
SNX11, TCF4, TGFBR3, TWIST1, XYLT1

Down-regulated or lower (26):
FAS, IGFBP5, COG2, LTF, RBM47, S100P, ENC1, CEACAM5, ANXA10, PDE4B, ACP3, NAT1, TCIM, AZGP1, POSTN, TGFA, SHB, AMMECR1, NR3C1, SKIC8, JMJD6, TNFRSF21, NKX3-1, CCND2, KLK11,
TF
